vorinostat-6939
Homo sapiens, Enrichr library Old CMAP

Set type: genes differentially expressed after treatment with a drug or compound
Resource: http://www.broadinstitute.org/cmap/

Up-regulated or higher (100):
- ZNF204P (zinc finger protein 204, pseudogene)
- MLF1 (myeloid leukemia factor 1)
- USB1 (U6 snRNA biogenesis phosphodiesterase 1)
- SYNE3 (spectrin repeat containing nuclear envelope family member 3)
- DPYSL4 (dihydropyrimidinase like 4)
- NPC1 (NPC intracellular cholesterol transporter 1)
- TENT5C (terminal nucleotidyltransferase 5C)
- MARK4 (microtubule affinity regulating kinase 4)
- LIMA1 (LIM domain and actin binding 1)
- EPOR (erythropoietin receptor)
- EFNA3 (ephrin A3)
- CYP46A1 (cytochrome P450 family 46 subfamily A member 1)
- BLVRA (biliverdin reductase A)
- SLC17A7 (solute carrier family 17 member 7)
- DHRS2 (dehydrogenase/reductase 2)
- HSD17B11 (hydroxysteroid 17-beta dehydrogenase 11)
- PDE4DIP (phosphodiesterase 4D interacting protein)
- INSIG1 (insulin induced gene 1)
- SLC25A44 (solute carrier family 25 member 44)
- RUNDC3B (RUN domain containing 3B)
- DEGS1 (delta 4-desaturase, sphingolipid 1)
- NXN (nucleoredoxin)
- SERPINB9 (serpin family B member 9)
- OLFML2A (olfactomedin like 2A)
- SH3GL3 (SH3 domain containing GRB2 like 3, endophilin A3)
- DNAJC12 (DnaJ heat shock protein family (Hsp40) member C12)
- KIF5C (kinesin family member 5C)
- MAP1LC3B (microtubule associated protein 1 light chain 3 beta)
- OASL (2'-5'-oligoadenylate synthetase like)
- CORO1A (coronin 1A)
- MAPRE2 (microtubule associated protein RP/EB family member 2)
- SOX9 (SRY-box transcription factor 9)
- LUZP1 (leucine zipper protein 1)
- AHNAK2 (AHNAK nucleoprotein 2)
- MMD (monocyte to macrophage differentiation associated)
- RPL3L (ribosomal protein L3 like)
- RAB11FIP1 (RAB11 family interacting protein 1)
- OPTN (optineurin)
- HEY1 (hes related family bHLH transcription factor with YRPW motif 1)
- ARMCX2 (armadillo repeat containing X-linked 2)
- TUBB2A (tubulin beta 2A class IIa)
- TUBA4A (tubulin alpha 4a)
- BAIAP3 (BAI1 associated protein 3)
- CRISPLD2 (cysteine rich secretory protein LCCL domain containing 2)
- DYRK3 (dual specificity tyrosine phosphorylation regulated kinase 3)
- PIK3CD (phosphatidylinositol-4,5-bisphosphate 3-kinase catalytic subunit delta)
- ZCCHC24 (zinc finger CCHC-type containing 24)
- KIAA0513 (KIAA0513)
- GDPD5 (glycerophosphodiester phosphodiesterase domain containing 5)
- GEM (GTP binding protein overexpressed in skeletal muscle)
- ACSF2 (acyl-CoA synthetase family member 2)
- HSPA2 (heat shock protein family A (Hsp70) member 2)
- PMEL (premelanosome protein)
- CXADR (CXADR cell adhesion molecule)
- RIPK4 (receptor interacting serine/threonine kinase 4)
- PLLP (plasmolipin)
- SAT1 (spermidine/spermine N1-acetyltransferase 1)
- GTF2B (general transcription factor IIB)
- VAMP1 (vesicle associated membrane protein 1)
- BAIAP2 (BAR/IMD domain containing adaptor protein 2)
- PRPH (peripherin)
- RGL1 (ral guanine nucleotide dissociation stimulator like 1)
- MAN1C1 (mannosidase alpha class 1C member 1)
- WDR47 (WD repeat domain 47)
- TXNIP (thioredoxin interacting protein)
- MXRA7 (matrix remodeling associated 7)
- FSCN1 (fascin actin-bundling protein 1)
- RAB40B (RAB40B, member RAS oncogene family)
- AGFG2 (ArfGAP with FG repeats 2)
- NME7 (NME/NM23 family member 7)
- TMCC2 (transmembrane and coiled-coil domain family 2)
- FARP2 (FERM, ARH/RhoGEF and pleckstrin domain protein 2)
- ST3GAL5 (ST3 beta-galactoside alpha-2,3-sialyltransferase 5)
- CAVIN1 (caveolae associated protein 1)
- NEDD9 (neural precursor cell expressed, developmentally down-regulated 9)
- GLRX (glutaredoxin)
- IRF6 (interferon regulatory factor 6)
- PDE4A (phosphodiesterase 4A)
- GFPT2 (glutamine--fructose-6-phosphate transaminase 2)
- PAIP2B (poly(A) binding protein interacting protein 2B)
- SELENOP (selenoprotein P)
- ZDHHC11 (zDHHC palmitoyltransferase 11)
- GLDC (glycine decarboxylase)
- TUFT1 (tuftelin 1)
- ALDOC (aldolase, fructose-bisphosphate C)
- ULBP2 (UL16 binding protein 2)
- CYLD (CYLD lysine 63 deubiquitinase)
- MAP1A (microtubule associated protein 1A)
- WIPI1 (WD repeat domain, phosphoinositide interacting 1)
- RGS2 (regulator of G protein signaling 2)
- GLS (glutaminase)
- EFNB3 (ephrin B3)
- CYB5R1 (cytochrome b5 reductase 1)
- GRK5 (G protein-coupled receptor kinase 5)
- AKAP12 (A-kinase anchoring protein 12)
- SERPINI1 (serpin family I member 1)
- FYN (FYN proto-oncogene, Src family tyrosine kinase)
- ACSBG1 (acyl-CoA synthetase bubblegum family member 1)
- STON1 (stonin 1)
- DENND3 (DENN domain containing 3)

Down-regulated or lower (100):
ACKR3, ADNP, AEN, AMIGO2, AP5S1, ARNT2, ASTE1, BANP, BATF, BCAR3, BRD9, BRINP3, CBFA2T3, CBR3, CCND1, CDK5RAP2, COIL, CTCF, CUL1, DEAF1, DKK1, DNAJC7, DOLPP1, EFNA1, EGR3,
ESRP2, EXOSC10, FJX1, FOXA1, FOXC1, FOXD1, FXN, GABPB1, GATA3, GMEB2, GTF2IRD1, HOXC11, ING3, INHBB, IRS1, IRX5, JADE1, KEAP1, KIF15, KLHL27, LRFN4, MEPCE, MMACHC, MSANTD2, MSL1,
MYC, MYD88, NFKB1, NPY1R, NRIP1, P2RX4, PANK4, PEF1, PLK2, POGK, PPAN, PRR3, RASGRP1, RBM23, RRS1, SCAF8, SCRN1, SETD1B, SFMBT1, SLC2A10, SLC35F2, SMAD7, SMYD5, SPIN1, SREK1,
SRSF4, STC2, TGIF1, TMEM268, TOE1, TRIB1, TRIB3, TRIM13, TRIM16, TRIM8, TRPS1, TSKU, TSSC4, UBL4A, UBTF, UBXN8, USP21, XBP1, YAP1, ZBTB38, ZC3H4, ZIC1, ZMIZ1, ZNF239, ZNF692
